RP11-473M20.14-ASO_G0263072_06-DEGs
Homo sapiens, Enrichr library FANTOM6 lncRNA KD DEGs

Set type: genes differentially expressed after knockdown, knockout, mutation or overexpression of the named gene
Resource: https://fantom.gsc.riken.jp/6/

Up-regulated or higher (924):
SLC25A33, NABP1, SLC25A4, SPRING1, NDUFV3, MOSPD1, F12, CYP17A1, KIAA0930, KYNU, SLC2A1, DUSP23, JUP, HENMT1, PDCD10, FAM220A, MLLT11, GPER1, MYD88, CALHM5, F2RL2, MFSD2A, RPF1, CTC1, SYNPO,
HMCES, HYAL3, PPID, FDX2, STAP2, OSGIN2, CFD, OBSCN-AS1, ARHGEF5, NOSIP, PRR5-ARHGAP8, PNMA8A, PDE8B, BAG1, GAS2L1, NHLRC1, FUNDC1, HCLS1, OSER1-DT, PAIP1, MLF1, PKP3, WDR83, CTH, PHETA1,
TRIP10, DENND2D, LINC02762, LINC01679, LDB1, IFI35, STK26, PLBD1, CLDN23, PTGIR, EID2, FAM241B, LINC03011, SMOX, NUDT16L2P, GJD3, FOXN3-AS1, LINC02432, RBM47, SURF2, TMEM192, NYNRIN, DHRS13, ZNF296, PRSS35,
CACYBP, OAS2, AP1G2, DPF2, POLR2M, PDCD6IP-DT, FERMT2, TNFSF9, ADRM1, GK, SNX15, CIAPIN1, CMBL, SRC, EPS8L1, ABCF3, INKA2-AS1, GPX1, CDKN1A, AIFM2, TNFAIP2, SC5D, STIP1, DBP, GSTM3,
TDRD9, TWF2, KIAA1191, FGF2, QPRT, KGD4, LYSMD2, INTS10, ZNF225-AS1, LINC02872, DNAJA2, KCTD14, NCBP2AS2, RAB29, BMP2, LOC100419928, BAIAP2L1, FANCE, FUOM, BAIAP2L2, LRRC17, ISG20, C8orf88, OTULINL, FBXO27,
BPNT1, UCP2, DBNDD2, TLDC2, RAB20, SLC66A1LP, RNF212, YPEL2, RP9P, CHORDC1, ALAS1, SLC29A2, DNALI1, TLR4, MIIP, BSG-AS1, KAT2A, CPTP, CALCOCO2, CNOT8, TPD52L1, RHOF, FAM86C1P, PYM1, KBTBD3,
PRKCD, LRRC61, HDDC2, IFIT1, VPS33A, HSPA4L, AVPI1, SLC4A1AP, GCAWKR, ABHD4, NEDD9, ANAPC13, ZNF883, GMIP, FAM162A, CISD2, RFK, COL8A2, CYP2S1, PLAAT3, ACOX2, FCHO1, RPL8P5, GPRC5A, UBE2L6,
ADCK2, RELL2, PLEK2, TRIM61, NSUN7, SLC9A5, SACK1H, SLC35F2, EPHX1, LY75, ROBO4, EPHX2, ARL9, ENKD1, IL21R, OCEL1, NHERF1, PPP1R13L, FES, HPDL, DDRGK1, RPP25L, BCAR1, ADA, AGMAT,
NUDT4, CYP51A1, TNIP2, LAGE3, GDF15, ANKRD13C-DT, ANO7, PER1, SV2A, TRIDDENT, EHHADH, SNCG, ARAP3, ABCD4, SLC40A1, ATP6V1E1, SSB, HTR1B, C17orf67, ARHGDIB, CALCRL, LAYN, TEAD3, CARD9, NPAS1,
MINDY1, HMGCS1, FKBP4, TSC22D4, ZNF286B, DNAJB1, TM2D2, STX7, ANKRD1, LOC101927476, NOP2, TCP1, RPP25, NCKIPSD, FAM187A, ELOVL4, TMEM217, PSMB8, ARFIP2, SHF, ISYNA1, TMEM154, FRZB, CCDC169, FXN,
SOHLH2, HSCB, FBXO2, TRIP6, MIR5588, RIGI, PIERCE2, ATG4A, CMAS, MIR3189, MPHOSPH10, IFI27, CCDC68, CASP1, CLEC14A, BMP4, BOK, CCDC169-SOHLH2, LMF1-AS1, ARHGEF33, CORO6, FAM131A, TM7SF2, ROGDI, CXorf38,
MPV17L, TMEM191A, RASSF7, GPR4, DNAJA4, GPR85, OPLAH, SNORA13, EIF3B, ARHGEF15, PODXL2, CCDC69, SLC7A7, KIFC3, GDPD1, PNMA8B, SLC31A2, RAB3IL1, SLC49A3, MTHFR, TUFT1, MCOLN1, PPM1N, RGS14, PIP4K2C,
ACADS, METTL5, TNFAIP1, SNORD42B, PROCR, CCR10, LNCOG, TYMP, CGRRF1, C1orf115, CNOT7, TRIM13, TMEM25, BAG2, CCDC51, ROBO3, KLHDC8B, ATP6V1B1-AS1, APOL3, ANKRD53, DBNDD1, SIRT7, RSPH9, THAP8, SLC30A4,
PPME1, PODNL1, PLEKHN1, BHMT2, LIPE, ARRDC1, REXO4, RILPL2, LIMD2, PROB1, SLC66A1, COMTD1, RPAP3, SLC16A4, ATMIN, DUBR, ZNF300P1, DNAJB9, ATOSB, THEMIS2, USP18, APOC1, TMEM140, TES, LPIN3,
NINJ1, TBKBP1, PRR5L, KCND1, MT1A, ZNF274, PDCL3, RILP, BIN1, ECH1, PHKA1, AFG2A, ISCU, CCT4, FGF11, SBDSP1, PLEKHA8, ESRRA, TBC1D10A, PFKFB2, HSPB8, STAT5A, NAGS, SLX9, MAST3,
THSD1, AIMP2, GABARAPL1, SNRK, EPSTI1, TFPT, CLDN7, KCNAB2, SLC27A4, MCUR1, GGT1, HTATIP2, JHY, SLC12A7, EPIST, DNAJC18, HMSD, TUBE1, MEDAG, RAB11FIP1, SLC38A1, MXI1, MRPS23, SLC67A1, LINC00857,
LINC02985, GRPEL1, LRRC75B, FABP3, AKR1C2, LYPLA2, UTP18, RWDD2B, PLAC8, FMNL1, RNF113A, BAK1, TAMALIN, ECE2, OXCT2, AHSA1, ALDOC, SPAG1, BPGM, TLR9, CUZD1, GNE, DDX43, RCOR2, DIMT1,
KRT18, POLB, SPIN2A, GDAP1, TLCD1, DEDD2, HOXA1, SLC8B1, DDIT3, NSUN5, BBS12, EPS8L2, S1PR1, PSTK, STRIP1, VAMP8, GCA, GBP1, DLK2, GMFG, MRPL22, GALK1, ACTR3C, NMI, AKAP19,
SDHAF4, INPP5J, HSPE1, CA5B, ERCC2, A4GALT, BDH2, HSPE1-MOB4, PLSCR1, FN3K, NAPRT, INO80C, NDUFA5, TMEM42, TNNT1, HSPA1B, PIM2, LINC02381, IP6K2, PRPSAP2, CASTOR1, C17orf100, SLC39A4, STING1, RPP40,
NKAPL, CITED4, PTPRH, EGLN1, CHAC2, BOLA3-DT, CYB561, LGALS3BP, SFXN4, NUPR1, JMJD6, TP53RK, TM4SF1, SPATC1L, LYN, AMIGO2, C1orf52, EPHX4, NOL7, ZNF454, MPZ, NUDT14, ATP6V1G1, RBKS, SPR,
UNC119, PTER, SLC16A1, ARTN, NOC2LP1, C6orf132, IL6, PGRMC2, COQ10A, CCT2, SLC29A3, RHBDD2, TOMM34, BAG3, GNG11, EDNRB, PRICKLE3, CSK, CCDC157, CCDC112, GLUD2, SNCA, C16orf46, ZNF622, AK3,
ABHD8, CD40, SETD9, ADORA2A, ZNF415, SNORD84, ZPR1, DDX3Y, PSMC6, TRIB3, HDHD3, PDHB, FASN, DNAAF19, CDO1, APOL2, DNAJA1, RAB33A, RASSF4, ZNF860, LTBR, BATF2, CDR2L, RAB11FIP5, BASP1,
NOPCHAP1, SENCR, ZNF563, RAB32, PRSS3, TRIAP1, THAP3, PLA2G3, LAPTM5, SEC14L2, FAM161B, LIPG, PDLIM4, CHRNB1, PPM1K, DNAAF2, SWSAP1, GCK, IRF9, TMEM171, PGM2L1, SPRYD7, RNF32-DT, PHLDA3, LYAR,
PPP3CA-DT, NFKBIE, PRR19, VPS35, CEBPD, TNFRSF10C, FAAP24, AGPS, DTX4, CYP27A1, CTNS, COXFA4L3, FAM50B, REC8, ECHDC3, SLC43A3, TMBIM1, FAM131C, SPART, PRXL2A, CLIC2, PLPP2, CHCHD4, MRS2, HSPH1,
TUBA4A, TEC, POC1B, LOC93622, TSC22D3, SLC10A4, TIGD7, DLL3, PLSCR4, MR1, ISL1, ZBED3, DAPK3, KCNS1, MRPS9, ISG15, STARD10, CDIP1, CCL26, CHMP7, TGFBRAP1, CLDN4, SYDE1, KCNK15, HIF1A,
DEF6, LCP1, NOP16, ARG2, MRPS30, LY75-CD302, PIWIL2, LTV1, DUSP6, GPX3, ORC2, MACO1, LGALSL, PTGES, WDR81, CKB, ACSS2, INPP5F, MMADHC, LINC00960, TMEM144, SRRD, RPS6KA1, PLK2, ERICH6-AS1,
LYL1, FJX1, TCF21, ADPRS, RDH13, ASF1A, SLC38A4, DPH1, LOC107986898, LACTB2, SMIM1, GLRX2, NEURL1, ZFAND2A, RHOD, THEM4, CA13, ENGASE, POMC, HEATR4, SNRPA1, SLC15A3, IFRD1, CCDC126, TMEM102,
NAMPT, ZNF706, YDJC, NYAP1, ACTN1-DT, LOC375196, LATS2, MAPK13, RASIP1, SGK1, MRPL49, SEPHS2, PHLDA2, APOE, SGTB, MKNK2, SYNGR3, PRKD2, SH2D2A, ZNF552, RRAD, INMT-MINDY4, CCDC86, BEX1, DEPDC7,
CD2BP2-DT, CALHM6, LOC124900286, MIR4492, OSBPL9, GSTO2, AJUBA, BATF3, PACSIN3, GBP2, ZNF385A, PPP1R2, ALKBH2, FAM117A, ARRB1, IFIH1, PYCARD, NKIRAS1, OGFRL1, OBSCN, CDC34, LYPD6B, RAB3IP, ASAH2B, RENBP,
PRXL2C, MRPL2, GET4, BNIP3, TYSND1, DOK4, NAA80, JPH2, ATP6V1B2, COASY, LY6G5C, INMT, TOM1, GNPDA1, HSPB2-C11orf52, SLC67A2, FKBP1B, TUBB2B, MGARP, PPP2CB, PHLDB3, SLC46A1, TMEM150A, MRPL47, GCC2,
CDK9, TNFRSF14, SYNM, TNFRSF10A, IL27RA, ANXA3, SLC9A7P1, PIP5KL1, C1GALT1C1L, CLIC3, IMPDH2, DDX27, PTGER1, SPMIP4, SPTBN4, RFTN2, BAZ2A, SIGLEC15, SLC46A3, TRIM39-RPP21, KCNJ15, HNMT, TFIP11, RAB4A-AS1, TXNRD2,
TRAF4, CDA, NEFH, UBXN1, RAD1, TNFAIP8L2-SCNM1, SNX2, SBDS, FAM24B, DNAJC28, ZNF540, STXBP3, HSPB2, ACOT13, TIMM44, SST, NR1H3, TSPYL5, C1orf216, C1orf50, LY6S-AS1, LBHD1, GLA, FAM91A1, DNAI3,
TGFB2, ARHGEF19, RCAN3, FBXO22, INA, AKR1C3, RRP9, RALGDS, HSBP1L1, LZTS3, KRT81, IP6K3, LINC00863, MRPS22, LPAR2, CNFN, LINC01270, ARAP1, WFDC21P, KLHL35, PAXIP1-DT, SLC2A6, FBXO6, NIFK, EZR,
MLKL, TSPYL3, AZIN2, HDIP1, PPP1R3B, IFI30, HES7, MSL3B, TOB1, TAF7L, LIPJ, NOB1, TMEM204, SLC1A1, CNBD2, NAALADL1, SYNGR2, CHCHD10, TBXA2R, INTS13, SELENOP, PGF, ZNF571-AS1, NRBF2, UBE2S,
ARHGAP45, OVCH1-AS1, SEMA4G, RAB43, IRF7, RIPK3, VSIR, ALG2, NOL3, GCLC, ZNF438, TACSTD2, GPR162, ANKLE1, TRIM47, HSPD1, CARD16, OLR1, PEX16, MCM3AP-AS1, ACP5, LRIF1, KRT7, SIGIRR, ATP6V0E2-AS1,
YRDC, PNMA1, BYSL, CEP76, ZNF702P, ZNF560, ANKRD37, TGFB3, PRMT5, NDUFAF6, B3GNT8, MIR4664, SERP2, EBAG9, SMPD2, OCIAD2, ARHGAP8, HCCS, DAB2IP, BCL2L1, HSPA1A, GPSM3, GIPC3, RINL, HSPA2,
GCHFR, GIT1, IGBP1, CENPV, NDUFAF4, ACTRT3, SAT2, MX1, AFG3L2, EIF2S2, RALA, RND2, NPL, UPP1, FDXR, LINC02610, ABCD1, SAT1, RNFT1, MYRF, ST6GALNAC4, NDUFV2, FILIP1L, FSD1

Down-regulated or lower (1390):
A2M, AAK1, AASDH, ABCA2, ABCA5, ABCC1, ABCC2, ABCC3, ABCC4, ABI3BP, ABR, ABTB3, ACACB, ACAD10, ACAN, ACO2, ACP3, ACVR2A, ADAM10, ADAM12, ADAM23, ADAMTS12, ADAMTS13, ADAMTS14, ADAMTS2,
ADAMTS3, ADAMTS6, ADAMTS9-AS2, ADAMTSL1, ADCY3, ADGRA2, ADGRA3, ADK, ADNP, AFF3, AFF4, AFG1L, AGAP1, AGK, AGRN, AHDC1, AIG1, AKAP10, AKAP11, AKT3, ALDH16A1, ALDH1A2, ALG14, ALKBH8, ALX3,
AMBRA1, AMPH, ANAPC7, ANK1, ANKH, ANKRD10, ANKRD11, ANKRD12, ANKRD28, ANKRD36, ANKRD36B, ANKRD36C, ANKRD44, ANKS1A, ANO4, ANTXR1, ANTXR2, AP3S2, APBA1, APBA2, APOLD1, AR, ARB2A, ARHGAP18, ARHGAP19,
ARHGAP19-SLIT1, ARHGAP22, ARHGAP24, ARHGAP32, ARHGAP33, ARHGAP35, ARHGAP6, ARID1B, ARID4B, ARL15, ARL4C, ARMC10, ARMH3, ARMH4, ARPIN, ARPIN-AP3S2, ARSA, ARSJ, ASAP1, ASCC3, ASPH, ASS1, ASTN2, ASXL1, ATAD5,
ATE1, ATF6, ATF6B, ATF7-NPFF, ATF7IP, ATG10, ATG16L2, ATG4C, ATG7, ATM, ATOSA, ATP10D, ATP11C, ATP2B4, ATP8B1-AS1, ATP9A, ATP9B, ATRN, ATRX, ATXN1, ATXN10, ATXN2, ATXN7L1, AUH, AUTS2,
B3GLCT, B3GNT5, B4GALT2, B4GAT1, B9D1, BACE1, BACE2, BAZ2B, BBS9, BCAS3, BCKDHB, BEND6, BICRA, BICRAL, BIRC6, BLTP1, BMERB1, BMPER, BMPR2, BMS1P4-AGAP5, BNC2, BOLA1, BORCS5, BRAF, BRD10,
BTBD10, BTBD19, BTN3A1, C11orf65, C1RL-AS1, C21orf58, C2CD2, C5, C6orf120, C6orf141, CACHD1, CACNA1C-IT2, CACNA2D1, CADM1, CADPS, CADPS2, CALR, CAMK1D, CAMK2D, CAMK2N2, CAMK4, CAMKMT, CAMTA1, CAMTA2, CARF,
CARMIL1, CASP4LP, CASP8AP2, CBFA2T2, CBL, CBX7, CCBE1, CCDC102B, CCDC14, CCDC150, CCDC18, CCDC183-AS1, CCDC191, CCDC57, CCDC61, CCDC80, CCDC91, CCDC93, CCN3, CCT6B, CD109, CD99L2, CDC7, CDH11, CDH13,
CDH2, CDH4, CDK14, CDK15, CDK5RAP2, CDKAL1, CELF2, CELSR1, CENATAC, CENPP, CEP112, CEP128, CEP135, CEP170B, CEP192, CEP44, CEP63, CEP70, CEP72, CEP83, CEP85L, CEP89, CFAP20DC, CFAP299, CFAP44,
CFAP46, CHCHD6, CHD6, CHRM2, CHRM3, CHST14, CHSY3, CINP, CKAP4, CLCF1, CLEC16A, CLHC1, CLOCK, CLSTN3, CLTCL1, CNOT1, CNOT2, CNTLN, CNTN3, COG7, COL13A1, COL14A1, COL15A1, COL16A1, COL18A1,
COL1A1, COL1A2, COL21A1, COL23A1, COL24A1, COL4A2, COL4A5, COL5A1, COL5A2, COL5A3, COL6A2, COL6A3, COL7A1, COLEC12, COLGALT1, COMMD1, COMMD10, COP1, CORO2B, CPA4, CPD, CPEB2, CPED1, CPLANE1, CPQ,
CPS1, CPXM2, CPZ, CRIM1, CROCCP3, CRTC1, CSAD, CSF1, CSMD2, CSPP1, CSTF3, CSTPP1, CTNND1, CUL9, CUX1, CXCL1, CXCL12, DAB1, DANT2, DAPK2, DCLK2, DDAH1, DDX10, DECR1, DENND1A,
DENND4C, DENND5A, DGKH, DHX35, DIAPH2, DIAPH3, DICER1, DIPK1A, DIS3L2, DISC1, DLEU2, DMTF1, DNA2, DNAAF5, DNAAF9, DNAJC13, DNAJC16, DNAJC21, DNM1, DNM3, DOCK1, DOCK10, DOCK3, DOCK5, DOK6,
DOP1B, DPF3, DPH5-DT, DPH6, DPP4, DPY19L1, DPY19L2, DPYD, DRC8, DST, DTNB, DYM, DYNC1H1, DYNC2H1, DYNLT2B, DYRK4, DZIP1, DZIP1L, DZIP3, EBF1, ECE1, EDIL3, EEF2K, EFCAB11, EFEMP1,
EFHC1, EFL1, EFNA5, EGFR, EGR1, EHBP1, EIF2A, EIF2AK3, EIF3H, EIF4G3, ELFN1, ELFN2, ELN, ELP3, ELP4, EME2, ENDOD1, ENOSF1, ENOX1, ENOX2, ENTPD7, EOLA2-DT, EP400, EPB41L3, EPHB1,
EPS15L1, ERC1, ERI3, ERLIN1, ERMAP, ERO1A, ERP44, ESYT2, ETAA1, ETFBKMT, ETV1, ETV6, EVC, EVI5, EVL, EXD3, EXOC4, EXOC6B, EXOC8, EXT1, FAF1, FAM107B, FAM120A, FAM120C, FAM151B,
FAM156B, FAM168A, FAM219A, FAM228B, FAM66B, FANCA, FANCD2, FAR2, FARP1, FARS2, FAT4, FBLN7, FBN2, FBXL17, FBXL19-AS1, FBXL2, FBXL7, FBXL9P, FBXO36, FBXO48, FBXW8, FCHSD2, FCRLB, FER, FGFR1,
FGFRL1, FGGY, FICD, FIGNL1, FKBP9, FLI1, FLRT2, FMN1, FMN2, FN1, FNDC3B, FOCAD, FOSL1, FRMD3, FRMD5, FRYL, FSIP2-AS2, FST, FTO, FTX, FUT8, FYN, GAB2, GABPB2, GALC,
GALK2, GALNT1, GALNT16, GALNT18, GALNT2, GALNT5, GALNT7, GANC, GAS2L3, GAS7, GBE1, GEM, GFRA1, GINS1, GLI3, GLIS3, GLRX, GLYCTK, GMDS, GMDS-DT, GMEB1, GNPTAB, GOLGA3, GOLGA4, GOLGA8A,
GOLGA8B, GOLIM4, GON4L, GPC1, GPC6, GPHN, GPM6B, GPR75-ASB3, GPT2, GRB10, GREM1, GREM2, GRIA1, GRIA3, GRIA4, GRIK2, GRIN2D, GRP, GSK3B, GSTA4, GTF2IP4, GUCY1A2, GUF1, GUSBP11, GUSBP2,
GUSBP9, H1-2, H2BC12, H2BP1, H4C11, H6PD, HACE1, HAUS6, HCFC1R1, HDAC8, HDAC9, HEATR5B, HECTD4, HECW2, HELB, HERC1, HERC4, HGF, HIP1, HIPK2, HLCS, HLTF, HMBOX1, HMCN1, HMGA2,
HMMR, HOXC11, HPCAL1, HPSE2, HS3ST5, HSD17B12, HSP90B1, HSPA5, HSPG2, HTRA1, HYKK, HYOU1, ICA1L, ID1, ID4, IER5L, IFI27L1, IFT172, IFT80, IFT88, IGF2BP3, IGF2R, IGFBP3, IGFBP5, IL1RAP,
IMMP2L, INPP4A, INSYN2B, INTS1, INTS9, INVS, IPO11-LRRC70, IQCC, IQCK, IQGAP1, IQGAP3, ITFG1, ITGA11, ITGA3, ITGA4, ITGA6, ITGA8, ITGB1, ITGB8, ITGBL1, ITPR2, ITSN1, JAZF1, JUN, KALRN,
KAT2B, KAT6B, KAZALD1, KCNAB3, KCNC4, KCNK2, KCNMA1, KCNN2, KCNQ5, KCNS3, KDM4C, KDM6A, KIAA0319L, KIAA0586, KIAA0825, KIAA1549L, KIAA1958, KIF14, KIF18A, KIF18B, KIF20B, KIF26B, KIRREL3, KIT, KITLG,
KLF12, KLHDC4, KLHL13, KLHL29, KMT2C, KMT2E, KNL1, KNTC1, KREMEN1, LAMA1, LAMA2, LAMA3, LAMA4, LAMB1, LARGE1, LARS1, LCMT1, LDB2, LDLRAD3, LEF1, LENG8, LFNG, LGR4, LHFPL6, LHPP,
LINC00106, LINC00632, LINC00673, LINC01085, LINC01204, LINC01391, LINC01572, LINC01775, LINC01776, LINC03009, LINS1, LMF1, LMLN, LMO7, LMOD1, LOC100130207, LOC100130370, LOC100996437, LOC101927446, LOC101927480, LOC105372522, LOC105376156, LOC107984948, LOX, LOXL1,
LOXL4, LPIN2, LPP, LRBA, LRCH1, LRIG1, LRP1, LRP12, LRP1B, LRP8, LRRC28, LRRC32, LRRC51, LSAMP, LSS, LTBP1, LTBP2, LYRM4, LYSMD1, LZIC, MACROD1, MAGI1, MAGI2, MAGI3, MALAT1,
MALL, MAML2, MAMLD1, MAN1A1, MAN1A2, MAN2A1, MAP3K4, MAP4, MAPKAPK3, MARCHF4, MAST2, MATN2, MBD5, MBNL3, MC4R, MCC, MCM9, MDC1, MDM4, MDN1, MECOM, MECP2, MED13L, MEGF6, MEGF8,
MEGF9, MEIS2, MELK, MEMO1, METTL15, METTL22, METTL25, MEX3B, MFAP4, MFAP5, MFHAS1, MGA, MGAT5, MID1, MIER1, MINDY2, MIPEP, MIPOL1, MIR138-1, MIR152, MIR3677HG, MIR4479, MITF, MKX, MLEC,
MLLT3, MMD, MMP16, MMP3, MNAT1, MOK, MPHOSPH9, MRNIP, MSANTD2, MSC-AS1, MSH3, MSH5, MSH5-SAPCD1, MSI2, MSRA, MSRB3, MSX2, MT1E, MT1M, MT2A, MTPAP, MVB12B, MXRA5, MYEOV, MYLK,
MYNN, MYO1D, MYO6, MYO9A, N4BP2L2, NAA50, NAALADL2, NAB2, NALF1, NAV1, NAV2, NBAS, NBEA, NCALD, NCAM2, NCEH1, NCKAP5, NCOA2, NDUFAF2, NEGR1, NEK1, NEK11, NEMP1, NEO1, NF1,
NFASC, NFATC3, NFIA, NFIC, NGF, NGRN, NHS, NHSL1, NIBAN1, NID1, NIPAL2, NLGN1, NLGN4Y, NNT, NOL10, NOM1, NOTCH3, NOVA1, NPAS3, NPIPB5, NPRL3, NPTX1, NR2F1, NR2F1-AS1, NR2F2,
NR2F2-AS1, NR3C1, NRBP2, NRDC, NRF1, NRP1, NSD2, NSMAF, NSMCE2, NSUN3, NSUN5P1, NSUN6, NT5DC1, NT5DC3, NT5DC4, NTF3, NTNG1, NUDT13, NUMBL, NUP188, NUP50-DT, NUP85, NUP88, NUS1, OGFOD2,
OGT, OMA1, OPHN1, OSBPL5, OXCT1, PABIR2, PABIR3, PABPC1L, PALM2AKAP2, PALS2, PAM, PAN2, PAPPA, PARD3, PARD3B, PARP8, PARVB, PASK, PATJ, PAX3, PBLD, PBX1, PBX3, PCDH10, PCDH9,
PCDHGA11, PCDHGA12, PCDHGA3, PCDHGA7, PCDHGA9, PCDHGB7, PCDHGC3, PCDHGC5, PCGF3-AS1, PCM1, PCNT, PCNX1, PCNX2, PCOTH, PCSK5, PDE1C, PDE6D, PDE7A, PDE8A, PDGFD, PDGFRA, PDIA4, PDIA6, PDPR2P, PDSS2,
PDZRN3, PELI2, PEX11B, PEX14, PHACTR1, PHACTR2, PHF2, PHF8, PHKB, PIAS2, PIBF1, PIEZO2, PIGK, PIGU, PIK3CB, PIKFYVE, PINX1, PIP5K1C, PITPNC1, PITPNM3, PKD2, PKN2, PLA2R1, PLAG1, PLAUR,
PLEKHA5, PLEKHM3, PLPP3, PMF1, PMS2P3, PODN, PODXL, POGLUT2, POLE, POLI, POLR1HASP, POLR2J2, POLR3B, POSTN, PPARD, PPARG, PPFIBP1, PPIH, PPP1R16A, PPP3CC, PPP6R3, PRDX6-AS1, PREP, PRH1-TAS2R14, PRIM2,
PRKCA, PRKCE, PRKCSH, PRKD1, PRKDC, PRKG1, PRKG2, PRKN, PRKY, PROSER3, PRR11, PRR16, PRR4, PRRG1, PRSS12, PSEN1, PSG4, PSMA3-AS1, PSPC1, PTBP2, PTGFR, PTK2, PTPN21, PTPRD, PTPRF,
PTPRG, PTPRG-AS1, PTPRM, PTPRN, PUM3, PXYLP1, QTMAN, R3HDM2, RAB2A, RAB38, RAB7A, RAB8B, RABEP2, RABGAP1L, RAD51B, RAD54L2, RALGAPA2, RALGPS2, RANBP17, RAP2C-AS1, RAPGEF6, RARS2, RASA3, RASAL2, RBL2,
RBM15, RBM26, RBM3, RBMS3, RBPMS, RBPMS2, RCAN2, RECK, RELL1, RFX8, RGMB, RGMB-AS1, RGS17, RGS20, RGS4, RGS5, RHBDD1, RICTOR, RIMS2, RIPOR2, RNF217-AS1, RNF8, RNGTT, RNU4ATAC, RNU5D-1,
ROBO2, ROR1, RORA, RPAP2, RPGR, RPIA, RPL23P2, RPS6KA2, RPS6KA3, RPS6KA5, RPS6KA6, RPS6KC1, RPTOR, RSRC1, RTTN, SACM1L, SAMD3, SAMD5, SATB2, SBF2, SCAI, SCAPER, SCD5, SCFD2, SCLT1,
SCN8A, SCN9A, SCUBE2, SCUBE3, SDC3, SDC4, SDK1, SEC63, SEMA3A, SEMA3C, SEMA5A, SEMA6A, SEMA6D, SEMA7A, SENP7, SEPTIN7P2, SERGEF, SERINC5, SERPINE1, SETBP1, SFMBT2, SFRP1, SFXN2, SGCD, SGIP1,
SH3BGRL, SH3D19, SH3PXD2A, SH3RF3, SH3YL1, SHPK, SHPRH, SHTN1, SIL1, SIM1, SIPA1L1, SIPA1L3, SKAP2, SLC10A7, SLC16A7, SLC17A5, SLC24A1, SLC25A16, SLC25A26, SLC25A38, SLC2A10, SLC2A13, SLC35D4, SLC38A12, SLC38A6,
SLC39A10, SLC39A11, SLC41A2, SLC4A7, SLC7A1, SLC7A14, SLC8A1, SLC9A8, SLC9D1, SLCO3A1, SLF1, SLFN11, SLIT2, SLIT3, SLX4, SLX4IP, SMAD3, SMAD9, SMC1A, SMCHD1, SMG1, SMG1P1, SMG1P3, SMG1P5, SMG6,
SMPD4BP, SMURF1, SMYD3, SNCAIP, SNED1, SNHG31, SNTB1, SNX25, SNX29, SOCS2-AS1, SOX6, SOX7, SPAG16, SPATA18, SPATA6, SPC24, SPG11, SPHKAP, SPIDR, SPOCK1, SPPL2A, SPRY2, SPRY4-AS1, SPTSSA, SRBD1,
SREBF2, SRGAP1, SRPK2, SRR, SS18L1, SSBP2, SSC5D, SSH1, SSH2, SSPN, ST6GALNAC3, ST6GALNAC5, STAG1, STARD9, STAT5B, STAU2, STC2, STEAP2, STIM2, STK3, STK32B, STK33, STK38L, STRBP, STX8,
STXBP4, STXBP5, STXBP5-AS1, STXBP6, SUCLG2-DT, SUGP2, SULF1, SUN2, SUPT3H, SUSD1, SVEP1, SVIL, SYNE1, SYNE2, SYT14, SYTL2, SYTL4, TAF1B, TAMM41, TANC2, TASOR, TASP1, TBC1D19, TBC1D22A, TBC1D31,
TBC1D5, TBC1D9, TBCD, TBCK, TBL1X, TBX2-AS1, TBX5, TCF7, TCHP, TCTN2, TEAD1, TENM3, TENM4, TENT2, TENT5C, TET1, TFCP2, TFPI, TGFBR3, TGOLN2, THADA, THBS2, THSD4, TIAM2, TICRR,
TLE4, TLN2, TM9SF4, TMCC1, TMED10, TMED8, TMEM116, TMEM117, TMEM120B, TMEM131, TMEM135, TMEM147-AS1, TMEM168, TMEM181, TMEM200A, TMEM245, TMEM254, TMPPE, TMTC1, TMX2, TNC, TNFAIP8, TNFRSF11B, TNIK, TNIP3,
TOX, TPST1, TRAF2, TRAPPC2, TRAPPC9, TRERF1, TRHDE, TRIM55, TRIM66, TRIO, TRIP12, TRMT13, TRNP1, TRPC1, TRPC4, TSHZ3, TTC13, TTC27, TTC28, TTC3, TTC31, TTLL1, TTLL5, TTTY14, TUB,
TUBGCP2, TUBGCP3, TULP4, TUSC3, TUT1, TXNDC15, TXNDC16, TXNRD1, UACA, UBAC2, UBASH3B, UBE2E2, UBE2G2, UBE2H, UBE2K, UBR3, UCHL5, UGGT1, UGGT2, UHRF2, ULK4, UMAD1, URM1, USP1, USP14,
USP3, USP37, USP40, USP54, UST, UTY, UXT, VASH1, VCAN, VGF, VKORC1L1, VPS13A, VPS13B, VPS13C, VPS13D, VPS41, VPS45, VPS50, VRK1, VTI1A, VWA8, WAC, WARS2, WASF3, WDHD1,
WDPCP, WDR25, WDR59, WDR7, WDTC1, WHRN, WRN, WWOX, XNDC1N, XPO7, XPR1, XRCC4, XRCC5, XRN1, XRRA1, XYLT1, ZBED4, ZBED8, ZBTB14, ZBTB20, ZBTB21, ZBTB3, ZBTB44, ZC3H12B, ZC3H6,
ZC4H2, ZCCHC7, ZDHHC14, ZDHHC21, ZEB1, ZFAND3, ZFHX3-AS1, ZFP30, ZFP36, ZFP41, ZFPM2, ZGRF1, ZMYM4, ZNF10, ZNF100, ZNF146, ZNF16, ZNF175, ZNF211, ZNF212, ZNF222, ZNF230, ZNF248, ZNF26, ZNF264,
ZNF292, ZNF333, ZNF37BP, ZNF397, ZNF398, ZNF407, ZNF43, ZNF431, ZNF441, ZNF449, ZNF460, ZNF462, ZNF507, ZNF519, ZNF548, ZNF549, ZNF551, ZNF565, ZNF575, ZNF608, ZNF609, ZNF652, ZNF684, ZNF700, ZNF718,
ZNF724, ZNF730, ZNF736, ZNF76, ZNF778, ZNF8-ERVK3-1, ZNF83, ZNF845, ZNF850, ZNF888, ZNRF3, ZRANB3, ZSCAN23, ZSWIM6, ZXDC
